Cyclosporin A-350 mg/kg in Corn Oil-Rat-Heart-1d
Rattus norvegicus, Enrichr library DrugMatrix

Set type: genes differentially expressed in rat or human cells and tissues after a compound
Resource: https://ntp.niehs.nih.gov/drugmatrix/

Up-regulated or higher (303):
Abcf2, Abi3bp, Acadl, Acadm, Acads, Acadvl, Ackr3, Acox1, Acss2, Adam10, Adam15, Aifm1, Ak3, Akr1a1, Akr1c14, Akt1, Amfr, Ankfy1, Anp32e, Anxa5, Aoc3, Ap3m1, Arap1, Arf4, Arf5,
Atic, Atp5f1a, Atp5f1c, Atp5mc2, Atp5pb, Babam2, Bckdhb, Bckdk, Bpnt1, Bri3, Btf3, Bzw2, C17h6orf62-ps1, C1qc, Calm2, Calm3, Canx, Cavin1, Cavin3, Ccdc80, Ccng1, Ccni, Ccnt2, Cd36, Cd63,
Cdc50a, Cdk19, Cggbp1, Cisd1, Ckm, Clic4, Clk4, Clpx, Cmpk2, Cmtr1, Col2a1, Col4a1, Col5a3, Col6a1, Copa, Copb2, Copz1, Coq7, Cox5a, Cox6a2, Cox7b, Cpd, Cpt1b, Ctbp1, Cxcl10,
Cxcl11, Cxcl9, Dab2ip, Dcn, Dcxr, Dennd5a, Dlat, Dnajb9, Dnpep, Dsp, Dstn, Dusp7, Ece1, Echs1, Ednra, Eif2s1, Eln, Emc10, Ezr, Fabp4, Fam111a, Fbxo9, Fhl2, Fitm1, Fkbp11,
Fos, Fth1, Furin, G3bp2, Gabarap, Gadd45a, Gask1b, Gbe1, Gbp2, Gja1, Glul, Gmppa, Gnpat, Gpat4, Gpc1, Grn, Guk1, H1f0, Hadh, Hibadh, Hmga2, Hmgn3, Hnrnpf, Hnrnpk, Hnrnpm,
Hopx, Hprt1, Hspa5, Hspb7, Ibsp, Ifit2, Ifit3, Igfbp5, Irf1, Irf7, Itgb1, Ivd, Ivns1abp, Jup, Kansl3, Kiaa1191, Klf4, Lamb2, Lamtor1, Lamtor4, Larp4b, Ldb3, Ldha, Ldhal1, Lgals3bp,
LOC100125365, LOC100910973, LOC120101643, LOC690109, Ltbp4, Lum, Macrod1, Manf, Map1a, Map2k1, Mdh2, Med25, Mfge8, Mfn2, Mims1, Mllt6, Mpc1, Mrfap1, Mrpl30, Mrpl41, Mrpl53, Mtmr6, Mtus1, Mxd4, Mybpc3,
Napa, Ndrg4, Ndufb10, Ndufs7, Ndufv2, Nedd4, Nisch, Nnt, Nptxr, Nrbp2, Nudt4, Oas1k, P4hb, Parp14, Pccb, Pde4dip, Pdia3, Pebp1, Pecam1, Peds1, Perp, Pfkm, Pgam1, Phldb1, Phpt1,
Pitpnb, Pklr, Plat, Plcg1, Pln, Pmpca, Pnpla2, Poglut3, Postn, Ppfibp1, Ppm1b, Ppp1cb, Ppp1r3c, Prc1, Prodh1, Psma5, Psma6, Psme2, Ptgfrn, Pyroxd2, Rab11a, Rab11b, Rab6a, Rack1, Ramp2,
Rbbp7, Rbis, RGD1309362, Rnasek, Rpl10, Rpl39, Rpl6, Rsad2, Rtn1, Samd9, Samm50, Sdcbp, Sec11a, Sec11c, Sec31a, Selenof, Selenop, Selenow, Serp1, Sesn1, Shisa5, Slc12a7, Slc30a9, Smad5, Snx33,
Sod2, Sorbs1, Sorbs2, Xdh, Sp110, Sparc, Sparcl1, Spcs3, Sptbn1, Srsf11, Srsf5, Stat1, Stat2, Stat3, Stmn1, Swi5, Taldo1, Tcp1, Tdrd7, Tfam, Tgm2, Thada, Timp4, Tjp1, Tmed10,
Tmem14c, Tmem50b, Tnni3, Tnni3k, Tprg1l, Trex1, Trim35, Tsc22d1, Tspan3, Txnip, Ube2b, Ube2l6, Ucp2, Uso1, Usp18, Vamp5, Vdac2, Vdac3, Vegfb, Wbp2, Wdr13, Wipf1, Wsb2, Zeb1, Zfp260,
Zfp330, Zfp36, Zfp36l1

Down-regulated or lower (297):
Mdh1, Rbmx, Trappc2, Ppp1ca, Sub1, Ehd4, Cd74, Kmt2b, Bag2, Ccl5, Mrps33, Ahdc1, Lrp6, Timm21, Stx4, Pkp2, Tmem11, Ybx1, Xirp1, Thap3, Mrpl42, Klc2, Timm23, Mrps12, Rexo2,
Immt, Rpl10a, Cops4, Inhbe, Trim72, Palm2akap2, Cdc42, Cd1d1, Mtx2, Rtl8a, Adora3, Mrps7, Rps19, Sdhd, Clic2, Prdx1, Ugp2, Mrps35, Apoo, Snrnp27, Sar1b, Hrg, Suclg1, Acta1, Naxe,
Fmc1, Ndufb8, Csrp3, Eif3g, Tsc22d4, Kmt5a, Lamtor2, Coq10a, Fads3, Doc2g, Atp5mf, Mef2a, Tars2, Fez2, Cops9, Csde1, Tigar, Uqcrc2, Rps6, Ppa1, Slc35f5, Tcf4, Son, Ndufb7, Rbpms2,
Afg3l2, Klf9, Dynll1, Tspan12, Alas2, Araf, Nlgn2, Lhfpl6, Rps15, Ndufa5, Mrpl17, Alas1, Popdc2, Psmb7, Acsl1, Dmac1, C20h6orf136, Nit2, Ndufb11, Park7, Htra3, Retsat, Tubb4b, Kgd4, Banf1,
Rpl23, Pacc1, Uqcc2, Egln3, Zfp219, Psmd2, Rarres2, Aopep, Cav1, Fam162a, Dnlz, Rps8, Habp4, Cryab, Eif2s2, Tomm22, Coprs, Cxxc5, Fh, Atp5mc1, Ddx1, Hspa8, Itgb1bp2, Idh3g, Tnfsf12,
Rpl12, Bach1, Hrc, Uqcrh, Sdhb, Ndufaf3, Mcee, Cmbl, Degs1, Rps10, Egln1, Bcas2, Txlnb, Mrpl18, Plaat3, Cox10, Akr1b1, Psme1, Pdk4, C18h18orf32, Ccdc141, Tmem38a, Rpl35a, Mrps16, Ywhah,
Btbd1, Anapc11, Lias, Pecr, Rnase4, Dusp11, Nfib, Echdc2, Zc3h15-ps3, Tacr1, Nme2, Rps20, Rpl21, Atp5po, Lmcd1, Hadhb, Gclm, Tfrc, G0s2, Etfb, Kcnt1, Mrpl15, Cep85, Trak1, Enpep,
Glod5, Rangrf, Atp5mc3, Cycs, Hhatl, Acot13, Lgals1, Mrps18b, Fuom, Hccs, Hspe1, Tns1, Mag, Tmcc2, Phb2, Baat, Ola1, Arid2, Arhgap21, Coq3, Lmod2, Tmem256, HIAT1, Pts, Vegfa,
Tnks2, RGD1563521, Ndufs2, Cs, Folr1, Rps17, Dlc1, Dyrk2, Tarbp2, Tsen15, Rrad, Ctnnal1, Mrpl45, Bpgm, F8, Eif3h, Ppif, Rps11, Tmem126a, Chst10, Penk, Tnfrsf12a, Psmc4, Rpl32, Ndufa10l1,
Atp1b1, Rps3a, Pdlim3, S100a16, Prph, Trap1, Psmc2, Abra, Prkar1a, Bola3, Eef1b2, Mrps23, Copz2, Vps29, Fhl1, Ephx2, Dst, Adprhl1, Pole4, Gpx3, Mrpl27, Marchf6, Qki, RT1-Da, LOC679725,
RGD1561181, Tceal9, Ddx6, Pxdn, Serbp1, Il16, Kcna2, Stard7, Mpp1, Obscn, Ccn2, Serf2, Acp6, Med1, Ccl6, Atp2b1, Ltap1, Isyna1, Luc7l2, Mmp2, Actn2, Hacd1, Cox7a2l, Myadm, Spink8,
Slc16a1, Col6a3, Ptp4a3, Ldhb, Atp6v0e2, Khdc4, Hspb6, Unc119, Hmgn1, Mrpl3, Rpl29, Arl2bp, Slc4a1ap, Maf1, Emc2, Plbd1, Dnajc15, Vps51, Lamp1, Dync1i2, Timm8a1, Ndufs6
